Developmentally Programmed Tankyrase Upregulates GSE123815 1
Mus musculus, Enrichr library RNAseq Automatic GEO Signatures Mouse

Study: GSE123815
Set type: genes differentially expressed between conditions of a GEO RNA-seq study

Up-regulated or higher (250):
Msantd5f9, Zscan4f, M6pr, Tpd52, Sgcd, Mff, Dynlt1-ps1, Necab2, Ahnak, Gm18765, Hoxa7, Pdzph1, Rab3b, Tcstv2c, Rasl2-9, Svopl, Gm21358, Eif1ad10, Cyb5a, Tspan5, Cntn6, Uchl1, Dgcr6, Vwc2, Mphosph6,
Pmaip1, Tmem256, Kif17, Rtbdn, Or8i2, Il7, Rdh11, Lama4, Zfp692, Esr2, Dynlt1a, Prdx2, Bbs9, Ybx2, 2310061I04Rik, AF067061, Efcab6, Rln1, Wwox, Gm12543, Sh3bgrl3, Rasa4, Knstrn, Miox, Stard4,
Olfm1, Izumo1r, Elovl7, Lhpp, Rora, Alyreffm1, C9orf72, Slc3a2, Lrrc28, Alyreffm13, Nrg4, Chmp2b, Sfta2, Cfap58, Flacc1, Cenpv, C8b, Msantd5f6, Dpysl3, Ccni, Bcl7c, Cfap300, Meis2, Fabp5, Scel,
Gm28802, Galm, Rbpms2, Agr3, Tmem134, Alyreffm15, Commd3, Sult2a4, Ccdc74a, Fam229b, Txn2, Itga8, Egfr, Dab1, Setd6, Eif1ad6, Elovl1, Npm2, Cd7, Iqcf5, Tcstv1a, Slc4a8, Ndufaf4, Xlr3c, Calr4,
Alyreffm16, Tulp4, Tnfrsf9, Gal, Dctpp1, Mtmr10, Dbp, Plscr1, Slc25a48, Tmem243, Msantd5f7, Accsl, Aven, Btg4, Tcl1b4, Mrap, Ybx3, Atp6v1f, Txndc17, Tmem255b, Uvrag, Rab4a, Gm32983, Tac2, Dpys,
Wasf2, Plcb1, AI413582, Cd74, Lonrf3, Epb41l4a, RP24-351P7.8, Zfp277, Mfap2, Eya1, Cox10, Stxbp4, Mrpl48-ps, Samd10, Dlgap4, Ankrd27, Nupr1, Zfp970, Mapk3, Txndc2, Alyreffm14, Ston2, Khdc1b, Max, Ehf,
Rexo2, Nfu1, Psg17, Ndufaf2, Tmem150a, Ccdc181, Gm14296, Capzb, Stat4, Ninj1, Gm5699, Nr2e1, Ceacam20, Macrod2, Fxyd5, Omt2a, Gm13867, Dkkl1, Mpzl1, Tm2d3, Raet1e, Ang, Rph3al, Oas1f, Pik3cd,
4930524B15Rik, Nudt5, Tcl1b3, Selenow, RP23-7L11.8, Slc25a4, Mrpl48, Arpc1b, Terb1, Aadac, Rgs10, Card19, Pou4f1, Crabp1, Musk, Tmem37, Vti1b, Efcab14, Ubl3, Enox1, Pakap, Zscan4e, Shisa5, Erg28, Cenpn,
Ogfrl1, Rbm38, Mllt3, S100a11, Alyreffm2, Zscan4c, Mea1, Gm14401, Chn1, Lgals3, Krt71, Gm9343, Dynlt3, Abcb4, Ak4, Shmt2, Psen1, 4930579F01Rik, Tnfaip8, Obox4-ps28, Timd4, Gm9458, Lamtor3, Hes1, Stradb,
Gm19065, H2-Aa, Cnn1, Keg1, Ftdc2, 4930562C15Rik, Bmyc, Gm29284, Cebpd, GM21293, AC126035.1, Alyreffm3, Ap3m1, Isl2, Alyreffm17, Fat1, Mtfr1l, Mcur1, Msantd5f2, Hspe1, Mgat4c, Cant1, Mt4, Sebox, Gnas

Down-regulated or lower (250):
Rbis Pitpnb Rps5 AA415398 Zfp639 Nop58 Gm6505 Rpl10-ps3 Ier3ip1 Rpl13 Zfand5 Lrr1 Ubxn1 Rps3 Zfp977 Zfp292 Zfp936 Snx3 Srsf6 Zng1 Ppan Pex3 Crnkl1 Rprd1a Srp19
Dmac2l Rpf1 Psmb1 Rpl9 Cmss1 Zfp1 Nfyb Ubc Smarca5 Ndufs8 Bub3 Ppp1r15a Gins3 Sdcbp Mrps6 Riox2 Pfdn6 Nob1 Ctss Nck1 Psmd6 Gm3375 Cops6 C1qbp Gtf2h2
Dis3 Ssr2 Ola1 Knop1 Vmp1 Rps24 Aggf1 Stk38l Ccnq Exoc3l2 Naa38 Mis18a Cab39l Rpl15 Imp3 Nek2 Phax Coq3 Mrps28 Gnl3 Gm10123 Yif1a Obox8 Spic Rpl38
Kti12 Hprt1 Ddx21 Eif3c Tomm22 Bod1l Pomp Utp4 Rpl39l Rpsa-ps10 Eif3g Usp29 Brix1 Yif1b Kpna2 Ddx46 Tbp Kif3c Znrd2 Psmc3ip BC003965 Wdr55 Tardbp Mpdu1 Yipf5
Isca2 Zfp707 Ythdf2 Gm15772 Cbx5 Ppcs Ecd Nudt2 Rpl19 Pwp1 Gm5745 Jmy Rps2-ps10 Chchd2 Lsm8 Larp4 Rpl37a Rpl6 2310011J03Rik Utp3 Gm6871 Tsr2 Rps11 Bclaf1 Uspl1
Hsd17b6 Golt1b Ccdc25 Top1 Rpl14 Med11 Snrpd2 Rps17 Cct4 Umps Polr2d Idh3g G2e3 Rpl11 Lyrm1 Haus3 Ube2l3 Atp5pf Slc25a3 Rps6 Polr1f Actr6 Pphln1 Gm6565 Nsmce3
1600012H06Rik 1110038F14Rik Rab40c Hnrnpab Cebpz Sat1 Pafah1b2 Rps15 Dppa2 Mrpl12 Ndufb7 Cdk1 Mtx2 Psmb4 Becn2 Srsf5 Eif5 Sos1 Imp4 Nsa2 Rps25 Snrpd1 Ska1 Lclat1 Gtpbp4
Psma6 Trmt10c Sarnp Tmx1 Gspt1 Med4 Ndufc1 Cdk5rap1 Ppia Rp9 Rpl27-ps3 Abcf1 Rpf2 Dnttip2 Med31 Mrps12 Gfpt1 Ebna1bp2 Yae1d1 Rpl34 AU019823 Tasp1 Cd320 Unc119b Nipa2
Srek1 Dcaf13 Psma4 Alkbh1 Mad2l2 Commd5 Fam174c Smc5 Wdr75 Bdp1 Rpp38 Zfp410 Rpl39 Rps18-ps6 Rps14 Cox17 Ptpn2 Prdx3 Zfp207 Septin7 Rpl21 Trnt1 Ube2v2 Lyset Psmd14
Gm2381 Ankrd10 Fcf1 Cinp Trip13 Rpl27 Tprkb Ppid Zfp961 Med6 Stub1 Mars2 Tomm7 Eri1 Ndufaf7 Znhit6 Pum3 LTO1 Cox5a Inka1 Exosc7 Med17 Rps19 Gm10163 Eif3m
